Gene set: CRCGN014_HEPG2_3H:O02
Species: Homo sapiens
Database: Harmonizome dataset Carcinogenome Chemical Perturbation Carcinogenicity Signatures
Description: TCDD-dioxin 0.03 um perturbation at 3 h in HEPG2 (Carcinogenome)
Set type: small molecule perturbation
Association: gene-small molecule perturbation associations by differential expression of gene following small molecule perturbation
Measurement: gene expression by L1000 assay

Increased expression (66):
- SUV39H1 (SUV39H1 histone lysine methyltransferase)
- P4HTM (prolyl 4-hydroxylase, transmembrane)
- INPP4B (inositol polyphosphate-4-phosphatase type II B)
- HERC6 (HECT and RLD domain containing E3 ubiquitin protein ligase family member 6)
- MLLT11 (MLLT11 transcription factor 7 cofactor)
- E2F2 (E2F transcription factor 2)
- ADGRE5 (adhesion G protein-coupled receptor E5)
- BTK (Bruton tyrosine kinase)
- PRKCH (protein kinase C eta)
- SFTPB (surfactant protein B)
- ABHD6 (abhydrolase domain containing 6, acylglycerol lipase)
- MYLK (myosin light chain kinase)
- CCDC86 (coiled-coil domain containing 86)
- MAP7 (microtubule associated protein 7)
- GNAI1 (G protein subunit alpha i1)
- GSTZ1 (glutathione S-transferase zeta 1)
- RPS6KA1 (ribosomal protein S6 kinase A1)
- TGFB3 (transforming growth factor beta 3)
- GLI2 (GLI family zinc finger 2)
- SHB (SH2 domain containing adaptor protein B)
- TAC4 (tachykinin precursor 4)
- RAP1GAP (RAP1 GTPase activating protein)
- KIF14 (kinesin family member 14)
- DNAJB2 (DnaJ heat shock protein family (Hsp40) member B2)
- MAST2 (microtubule associated serine/threonine kinase 2)
- PAF1 (PAF1 component of Paf1/RNA polymerase II complex)
- EZH2 (enhancer of zeste 2 polycomb repressive complex 2 subunit)
- FAM120C (family with sequence similarity 120 member C)
- ANO1 (anoctamin 1)
- HMG20B (high mobility group 20B)
- CD72 (CD72 molecule)
- KLRC4-KLRK1 (KLRC4-KLRK1 readthrough)
- CD180 (CD180 molecule)
- GPR68 (G protein-coupled receptor 68)
- PRR15L (proline rich 15 like)
- GPATCH8 (G-patch domain containing 8)
- TLR6 (toll like receptor 6)
- HCRT (hypocretin neuropeptide precursor)
- PAX7 (paired box 7)
- ABCD1 (ATP binding cassette subfamily D member 1)
- TLX3 (T cell leukemia homeobox 3)
- MEST (mesoderm specific transcript)
- CST7 (cystatin F)
- CASP3 (caspase 3)
- SRC (SRC proto-oncogene, non-receptor tyrosine kinase)
- VPREB3 (V-set pre-B cell surrogate light chain 3)
- HOXB8 (homeobox B8)
- PDE11A (phosphodiesterase 11A)
- KLRG1 (killer cell lectin like receptor G1)
- CRTAM (cytotoxic and regulatory T cell molecule)
- ABHD4 (abhydrolase domain containing 4, N-acyl phospholipase B)
- TEC (tec protein tyrosine kinase)
- TNF (tumor necrosis factor)
- COX6A2 (cytochrome c oxidase subunit 6A2)
- CXCL13 (C-X-C motif chemokine ligand 13)
- HTR1B (5-hydroxytryptamine receptor 1B)
- ITGAX (integrin subunit alpha X)
- RHOH (ras homolog family member H)
- FLT3 (fms related receptor tyrosine kinase 3)
- TLE1 (TLE family member 1, transcriptional corepressor)
- RUNX3 (RUNX family transcription factor 3)
- CD79B (CD79b molecule)
- FN3K (fructosamine 3 kinase)
- GPR18 (G protein-coupled receptor 18)
- COQ8A (coenzyme Q8A)
- KIR3DL2 (killer cell immunoglobulin like receptor, three Ig domains and long cytoplasmic tail 2)

Decreased expression (43):
TSEN2, IARS2, SLC35F2, SPAG4, ST6GALNAC2, ZNF586, LDHD, DHRS7, ARID5B, OXA1L, GNAS, TBC1D31, DNAJC15, NGRN, PEG10, YME1L1, TCERG1, PRPF4, RFC2, WDR7, BPHL, TCEAL4, PSMG1, SLC35A1, RNF167,
TATDN2, OXR1, FLRT3, PECR, CEP70, ATP6V0B, GUK1, BIN3, PMS2, STAP2, POLR2I, EMC7, TMX2, PRRG1, HACD3, PCDH9, TMEM208, AUP1
